Selinexor _BT-474
Homo sapiens, Harmonizome dataset Tahoe Therapeutics Tahoe 100M Perturbation Atlas

Selinexor perturbation in BT-474 cell line (Tahoe Therapeutics)

Set type: drug perturbation
Association: gene-drug perturbation associations by differential expression of gene following drug perturbation
Measurement: gene expression by RNA-seq

Increased expression (100):
PCLO, CEP250, PARP14, CATSPERB, STAT1, LPP, ANKRD36C, LIMCH1, THSD4, NRIP1, HLA-B, GOLGB1, DHRS3, RAD51B, PATJ, SP100, ZBTB20, CDK12, VEGFA, ITGA3, PLSCR1, INTS6, RAI14, ZMYND8, SAMD12,
ARHGEF38, PRELID2, RNF213, PPP1R15A, ADARB1, SEMA4A, MBOAT1, SLC12A2, HUWE1, CCNG2, S100P, ZHX2, BAIAP2L1, FHIT, PLEKHG4B, BACE2, EIF2AK2, ETV6, MMP24OS, USO1, BPTF, GBE1, PITPNC1, UBR5, SBF2,
OGA, NAALADL2, PARP9, RABGAP1L, MLPH, NCOA7, RBM47, KRT86, DSPP, SULF2, ZNF841, TBC1D22A, NCOR2, LASP1NB, LRRFIP1, PMP22, SCNN1A, FGB, HSP90AB1, PGM3, ST6GAL1, CALCOCO2, DNHD1, B2M, BAZ1A,
MX1, AEBP2, IL1RAPL2, UBAP2L, STXBP1, SLFN5, AMPD3, BCL6, FCHSD2, CLMN, COPA, CCSER1, DTX3L, EHBP1, TMTC2, IFIH1, HDAC4, DGLUCY, NTN4, DDX60L, CCDC57, GIGYF2, FGD4, ARHGAP5, ANXA3

Decreased expression (100):
- RPL23 (ribosomal protein L23)
- RPL19 (ribosomal protein L19)
- HSP90AA1 (heat shock protein 90 alpha family class A member 1)
- YWHAB (tyrosine 3-monooxygenase/tryptophan 5-monooxygenase activation protein beta)
- GAPDH (glyceraldehyde-3-phosphate dehydrogenase)
- MT2A (metallothionein 2A)
- CALM1 (calmodulin 1)
- RNF19A (ring finger protein 19A, RBR E3 ubiquitin protein ligase)
- PABPC1 (poly(A) binding protein cytoplasmic 1)
- TMSB10 (thymosin beta 10)
- RAB22A (RAB22A, member RAS oncogene family)
- SLC38A1 (solute carrier family 38 member 1)
- CLTC (clathrin heavy chain)
- EXT1 (exostosin glycosyltransferase 1)
- RPL35A (ribosomal protein L35a)
- S100A9 (S100 calcium binding protein A9)
- TSC22D2 (TSC22 domain family member 2)
- GNAS (GNAS complex locus)
- RPS6KA3 (ribosomal protein S6 kinase A3)
- YWHAZ (tyrosine 3-monooxygenase/tryptophan 5-monooxygenase activation protein zeta)
- S100A8 (S100 calcium binding protein A8)
- PTMA (prothymosin alpha)
- ACSL3 (acyl-CoA synthetase long chain family member 3)
- ACACA (acetyl-CoA carboxylase alpha)
- CCNI (cyclin I)
- LOC112694756 (uncharaterized LOC112694756)
- ATP2B1 (ATPase plasma membrane Ca2+ transporting 1)
- MYL12B (myosin light chain 12B)
- TMEM123 (transmembrane protein 123)
- FTL (ferritin light chain)
- ITCH (itchy E3 ubiquitin protein ligase)
- PSMB3 (proteasome 20S subunit beta 3)
- FBXL20 (F-box and leucine rich repeat protein 20)
- DTNA (dystrobrevin alpha)
- SEMA3C (semaphorin 3C)
- GSK3B (glycogen synthase kinase 3 beta)
- RPL35 (ribosomal protein L35)
- TPT1 (tumor protein, translationally-controlled 1)
- EIF1 (eukaryotic translation initiation factor 1)
- TXNRD1 (thioredoxin reductase 1)
- DYNLRB1 (dynein light chain roadblock-type 1)
- TMSB4X (thymosin beta 4 X-linked)
- AREG (amphiregulin)
- RPS6 (ribosomal protein S6)
- NCOA6 (nuclear receptor coactivator 6)
- RPS19 (ribosomal protein S19)
- RPLP1 (ribosomal protein lateral stalk subunit P1)
- JMJD1C (jumonji domain containing 1C)
- MYO1B (myosin IB)
- ERBB2 (erb-b2 receptor tyrosine kinase 2)
- PFDN4 (prefoldin subunit 4)
- ZFAND3 (zinc finger AN1-type containing 3)
- IPO7 (importin 7)
- ATP1B1 (ATPase Na+/K+ transporting subunit beta 1)
- TRPC4AP (transient receptor potential cation channel subfamily C member 4 associated protein)
- NUCKS1 (nuclear casein kinase and cyclin dependent kinase substrate 1)
- OLA1 (Obg like ATPase 1)
- NAMPT (nicotinamide phosphoribosyltransferase)
- CCND1 (cyclin D1)
- CREB5 (cAMP responsive element binding protein 5)
- MIEN1 (migration and invasion enhancer 1)
- EIF4G2 (eukaryotic translation initiation factor 4 gamma 2)
- ADNP (activity dependent neuroprotector homeobox)
- RPL8 (ribosomal protein L8)
- CAB39 (calcium binding protein 39)
- RPL32 (ribosomal protein L32)
- WWC1 (WW and C2 domain containing 1)
- TMEM165 (transmembrane protein 165)
- APLP2 (amyloid beta precursor like protein 2)
- SRPK2 (SRSF protein kinase 2)
- KRT8 (keratin 8)
- COXFA4 (cytochrome c oxidase associated subunit FA4)
- PSMD3 (proteasome 26S subunit, non-ATPase 3)
- TC2N (tandem C2 domains, nuclear)
- S100A14 (S100 calcium binding protein A14)
- S100A6 (S100 calcium binding protein A6)
- ZNF217 (zinc finger protein 217)
- UQCRB (ubiquinol-cytochrome c reductase binding protein)
- PIK3R3 (phosphoinositide-3-kinase regulatory subunit 3)
- RPL12 (ribosomal protein L12)
- PPP2R2A (protein phosphatase 2 regulatory subunit Balpha)
- AHNAK (AHNAK nucleoprotein)
- RPS29 (ribosomal protein S29)
- S100A7 (S100 calcium binding protein A7)
- RPS16 (ribosomal protein S16)
- TBK1 (TANK binding kinase 1)
- RPL7A (ribosomal protein L7a)
- POTEF (POTE ankyrin domain family member F)
- ANXA2 (annexin A2)
- STRBP (spermatid perinuclear RNA binding protein)
- VAPA (VAMP associated protein A)
- PAWR (pro-apoptotic WT1 regulator)
- PCBP2 (poly(rC) binding protein 2)
- AHCTF1 (AT-hook containing transcription factor 1)
- RPLP0 (ribosomal protein lateral stalk subunit P0)
- ACTR2 (actin related protein 2)
- SPRED2 (sprouty related EVH1 domain containing 2)
- ARHGAP29 (Rho GTPase activating protein 29)
- RAB6A (RAB6A, member RAS oncogene family)
- BASP1 (brain abundant membrane attached signal protein 1)
